MGS20 Murine hindlimb age14d mdx v ctl PMID 12874102
Mus musculus, Enrichr library SysMyo Muscle Gene Sets

Study: PMID:12874102
Set type: genes differentially expressed in disease samples or models against controls
Resource: http://sys-myo.rhcloud.com/

Up-regulated or higher (13):
- Ankrd1 (ankyrin repeat domain 1)
- Aqp4 (aquaporin 4)
- Cav3 (caveolin 3)
- Ccn2 (cellular communication network factor 2)
- Fbp2 (fructose bisphosphatase 2)
- Lyz1 (lysozyme 1)
- Mlf2 (myeloid leukemia factor 2)
- Mllt3 (myeloid/lymphoid or mixed-lineage leukemia; translocated to, 3)
- Myl4 (myosin, light polypeptide 4)
- Serpinb6a (serine (or cysteine) peptidase inhibitor, clade B, member 6a)
- Spp1 (secreted phosphoprotein 1)
- Tfdp1 (transcription factor Dp 1)
- Tspan8 (tetraspanin 8)
